Organism: Homo sapiens
Source: Enrichr library LINCS L1000 Chem Pert
Set type: genes differentially expressed after treatment with a drug or compound
Resource: https://clue.io/

Up-regulated or higher (101):
GYS1, HAVCR1, DDIT4, DGCR6L, ASB4, SMC1A, P4HTM, ARID5B, FBXO9, DDB2, UBQLN2, APOE, ITGA10, NR0B1, PMP22, MAPRE3, CA4, NR2F6, C2CD5, ATXN10, MAP2K2, MOCS2, ATF1, ERG, KRT5,
WASHC3, ITGB3, GNL3L, CPNE6, AP2S1, ENDOU, GTF2H2B, STXBP1, CDK18, C5, NBR1, TRIM13, AGO2, CYP2W1, RAP1GAP, AKR1C3, NR0B2, CYP4A11, CTF1, CAPG, DDX28, RTN3, HSPH1, ASMTL, ACSF2,
CLDN7, TGFB2, POLR1C, ADH5, DAPK1, TBC1D1, AURKA, CYP51A1, ERLIN1, SNCA, DHRS7, PNLIPRP2, ITFG2, ARL4A, EPS8, ING1, ANP32A, NCR3, INF2, AMPH, FUT1, FOXC2, CERS4, CFH, CAPN10,
ART1, CEP76, NPBWR2, ITGBL1, RBM15B, PPP1CA, ELAVL2, PPP1R7, DTL, SYK, SLC14A2, IGFBP1, KIF5C, ABCA4, FBXL6, XRCC4, ENC1, CARMIL1, HDAC6, ASRGL1, MEIS3P1, CDC40, UBE2C, MTMR7, DTNA,
CCDC177

Down-regulated or lower (74):
ADGRB3, AJAP1, ALG6, AMOT, ANAPC5, APAF1, ARHGEF17, ARHGEF40, ASB1, ATP5MJ, ATXN2L, B4GALT7, BTN3A1, C11orf71, CASP10, CCDC33, CCDC59, CD47, CD6, CD68, CD86, CDC14B, CDKL5, CHD7, CHIC2,
CNIH1, COL2A1, COX5A, DAXX, DNAJC22, EGFR, ELMO1, FERMT2, FOXG1, GNAO1, GPATCH3, GPRASP3, GTF2A1, H2AZ2, HROB, IKBKB, IPO7, KIAA0509, KRT31, KYAT3, LSR, LYRM1, MYL9, MYO10, NPY4R,
OXCT1, PRCP, RECK, RPAP1, RPN1, SKIC2, SMYD3, SPAG7, STAT5B, TBPL1, TFDP1, TMED10, TP53BP1, ZNF783, ZNF787, ZNF79, ZNF862, ZNHIT2, ZNHIT3, ZNHIT6, ZSCAN12, ZSCAN16, ZYX, ZZEF1

Set: CPC006 HA1E 6H-bjm-ctd2-9-10.0
